# CRCGN016_MCF10A.TP53.M_24H:H17

Organism: Homo sapiens
Source: Harmonizome dataset Carcinogenome Chemical Perturbation Carcinogenicity Signatures
Set type: small molecule perturbation
Association: gene-small molecule perturbation associations by differential expression of gene following small molecule perturbation
Measurement: gene expression by L1000 assay

tert-butylhydroquinone 33.66 um perturbation at 24 h in MCF10A.TP53.M (Carcinogenome)

Increased expression (9):
TXNRD1 PAF1 USP6NL GCLM HMOX1 USP7 MCUR1 TCFL5 HSD17B11

Decreased expression (9):
- KRT14 (keratin 14)
- DHRS7 (dehydrogenase/reductase 7)
- SLC5A6 (solute carrier family 5 member 6)
- DSG2 (desmoglein 2)
- SGK1 (serum/glucocorticoid regulated kinase 1)
- HMG20B (high mobility group 20B)
- TUBB6 (tubulin beta 6 class V)
- DNM1L (dynamin 1L)
- TXNDC9 (thioredoxin domain containing 9)
